Thiamphenicol-1500 mg/kg in Water-Rat-Kidney-5d
Rattus norvegicus, Enrichr library DrugMatrix

Set type: genes differentially expressed in rat or human cells and tissues after a compound
Resource: https://ntp.niehs.nih.gov/drugmatrix/

Up-regulated or higher (333):
Spp2, Babam2, Dnajc15, Pfdn5, Tmem50a, Kptn, Bsg, Pgam1, Comtd1, Fam98a, Tff3, Arpin, Cops4, Fuom, Dhrs1, Mrps33, Cope, Rps19, Tpm2, Wdr83os, Map2k5, Pop5, Apoe, Cox14, Dao,
Ndufs7, Sars1, Nfib, Eif3g, Acadl, Ntmt1, Hmgn1, Psmd3, Haao, Ttc1, Rps17, Smad5, Gadd45gip1, Cd74, Pitpnb, Dus1l, Rhcg, Plcg1, Rin2, Mpp1, Usp2, Swi5, Fxyd2, Slc19a1, Tyrobp,
Trappc1, Dpp4, Ggh, Mrps35, Slc22a12, Psmd2, Gsta2, Rpl21, Emc10, Cotl1, Popdc2, RGD1561181, Psmc2, Prodh2, Cuta, RGD1563521, Eef1b2, Dync1li2, Trak1, Psmd4, Eif5, Mbd3, Gng13, Jagn1, Cdhr5,
Dohh, Mpst, Cmbl, Banf1, Ndufaf8, Nlgn2, Yipf1, Exosc4, S100a4, Mmp14, RGD1564906, Glrx3, Cib1, Tmem38a, Copz1, Npc2, Macrod1, Slc22a18, Tgm2, Rnaset2, Chst10, Cnppd1, Actl6a, Lage3, Ephx2,
Naxd, Mrpl16, Klc4, Dpp7, Fuca1, Hspbp1, Cox7b, Flna, Rexo2, Trappc6a, Pmpca, Ndufb7, Lrrc42, Anapc2, Tagln2, Fdx2, Tmem256, Ppp1ca, Sod1, Eif2s1, Ap2m1, Hbs1l, Espn, Gstp1, Rpl29,
Dcxr, Glod5, Mrps23, Cln6, Fahd2a, Lamp1, Calml4, Akr1a1, Isyna1, Thap3, Ldha, Fbxw5, RT1-DMb, Tmem223, Ndufa3, Anapc11, Zdhhc16, Grhpr, Rpl12, Clns1a, Atp6v0b, Txndc15, Pkig, Bola1, Tmem176a,
Cisd3, Gnmt, Rpl39, Ctsf, Lamtor2, Fcgrt, Atp6v1c1, Nme3, Adam15, Arid2, Ldhd, Ppfia4, Rarres2, Adora3, Pfdn1, Wfdc2, Uba2, Psmb10, Mrpl28, Atp1b1, Clybl, Mgmt, Aif1, Stx5, Usp3,
Igfbp2, Abcb6, Psmc4, Pbld1, Pi4ka, Ctsl, Ibsp, Sgta, Slc22a2, Grpel1, Psmb7, Akr7a3, Kdelr1, Chkb, Stmn1, Anapc15, Tmem14c, Ndufa10l1, Ndufb8, Psmb4, S100a1, Mrpl43, Psme1, Acaa2, Gss,
Dhrs11, Psmd13, Rab11fip5, Atp6v0e2, Paxx, Ppie, Rnpep, St3gal6, Rps11, Pmvk, Mvd, Slc25a4, Slc25a45, Slc6a8, Tnpo3, Nap1l4, Uap1l1, Bnip3l, Pccb, Timm13, Slc7a7, Nme2, Odc1, Anpep, Diaph1,
Nop53, Cyp2e1, Coq7, Tle5, Sat2, Rbp1, Prelid1, Taldo1, Lamtor4, Tmem252, Atg101, PTHR1, Psme4, Rab17, Manbal, Hmga2, Ptgds, Rps3a, Depp1, Kcna2, Park7, Stard10, Mcrip2, Gbe1, Pecr,
Ddx24, Cdipt, Sar1b, Osgin1, Mgst1, Uqcc2, Ccdc22, Ldhb, Samm50, Use1, Lamtor1, Defb1, Alad, Pcolce, Rack1, Tmem147, Cox19, Cavin3, Hccs, Sdhb, Naxe, Dis3l, Clk4, Atp5po, Rps15,
Bex3, Nat8f3, Clpp, Khk, Akap17a, Sert1, Klf9, Psmb3, Rhoc, Kmt2b, Urod, Msrb1, Serping1, Gpx3, Slc6a18, Tst, Itpa, Rps10, Sae1, Lias, Hddc2, Nedd8, Ywhag, Dgcr6, Acaa1b,
Jtb, Slc17a5, Acads, Mif, Cog2, Erp29, Tsku, Sparc, Scnm1, Gstt3, Tmem134, Slc22a1, Rpl32, Mtarc2, C1qa, Dnpep, Rbis, Nudt16l1, Slc25a33, Rps6, Glb1, Agrn, Eef2, Pdrg1, Acp5,
Folr1, Cmtr1, Ezr, Sertad1, Atp13a1, Puf60, H1f0, Hexa

Down-regulated or lower (267):
Wls, Xylb, Rheb, Hnrnpk, Fbp1, Mccc1, Ermp1, Sostdc1, Pabir1, Selenop, Dhtkd1, Gdi2, Echs1, Hadhb, Dock8, Ube2b, Psmd5, Gclc, Btf3, Sdhd, Id3, Tmbim6, Slc27a2, Slc25a3, Bri3,
Prph, Stard7, Atp5pb, Snx3, Ivns1abp, Cdo1, HIAT1, Cept1, Tceal8, Cdh1, Nedd4, Ndufb11, Cert1, Rps20, Ppfibp1, Ccdc47, Cryz, Ndrg1, Eci3, Nudt4, Pcbp1, Glul, Aldh6a1, Pck1, Ppp2r1b,
Fos, Igsf11, Ctsd, Hnmt, Rnf5, Cyb5a, LOC103690178, Umod, Marchf6, Kank1, Rraga, Tspan12, Gadd45a, Plekhb2, Hspa5, Acox1, Myh9, Calm2, Msmo1, Tsc22d1, Mtch2, Stt3b, Atp6ap2, Fbxw11, Atp5f1a,
Sc5d, Slco1a1, Atp5mc2, Chpt1, Cnn3, Cfl1, Cltrn, Srsf11, Perp, Tmlhe, Nit2, Ces1c, C10h5orf15, Cpq, Egf, Tpt1, Zfp36l1, Cmpk1, Cxxc5, Psma1, Cycs, Tceal9, Dlat, Pawr, Hprt1,
Vps29, Spp1, LOC685548, Cs, Uqcrc2, Rnasek, Igfbp5, Maf, Gnpnat1, Herpud1, Dstn, Mrpl53, Dio1, Canx, Egln1, Fmo3, Acsl4, Btbd1, Hspe1, Rab11b, Col4a5, Aspa, Rfk, Pttg1ip, Acta2,
Txn1, Psma2, Ca2, Cubn, Sft2d1, Slc25a10, Lamp2, Bkgd, Rab5if, Hipk1, Cpeb4, Cth, Tspan3, Thada, Chmp5, Pnrc1, Tm9sf2, Pnp, Enpep, Sub1, UGT1A6, Mal2, Pgrmc1, Acsm2, Pgk1,
Fbln5, Acsl3, Arl6, Slco1a8, Gsta3, G6pc1, G0s2, Picalm, Pdia3, Ethe1, Tmed2, Tns1, Cd63, Gfm1, Rpl10, Anp32e, Suclg1, Wbp2, Copa, Ctbp1, Pyroxd2, Kiaa1191, Hoga1, Cisd1, Galnt11,
Eif4a1, Hsbp1, Cltc, Atp1b3, LOC120102456, Sccpdh, Selenof, Nnt, Abhd14b, Nrep, Sypl1, Slc37a4, Cyp4a8, Aadat, Prdx1, Ccni, Lrpap1, Agxt2, Clp1, Cd99l2, Hibadh, Ndel1, Cul3, Irf2bpl, Auh,
Atp6v1a, Adss2, Cox5a, Ddc, Sec11a, Ppp1cc, Vdac3, Nherf1, Mrfap1, Atp5f1c, Vegfa, Srsf5, Pnrc2, Rbm39, Npm1, Dusp7, Plpp3, Gspt1, Sdcbp, Ak3, Slc38a2, Epcam, Timm23, Adi1, Coa5,
Cdc42, Comt, Bcap31, C17h6orf62-ps1, Tram1, Ctsh, Tpp1, Gclm, Apcs, Calb1, Lactb2, Tpm4, Ankrd13c, Nid2, Mpc1, Rida, Ddx6, Arf4, Bzw1, P4hb, Hadh, Pole4, Zfp36l2, Ppp1cb, Btbd2,
Hao2, Acadm, Lrp2, Txnip, Slc25a30, Slc3a1, Golga7, Degs1, Rpl6, Snx2, LOC690109, Snw1, Cstb, Slc4a4, Gatm, Ndfip1, Prkar2a
